# Decreased resistance to drug in CH12F3, Treosulfan 2.5 µM

Organism: Mus musculus
Source: BioGRID ORCS
Library: CRISPRn targeted mouse library (Liu, 2020) (CRISPRn, knockout, Cas9)
Format: Pool, negative selection
Genes scored: 566
Analysis: MaGeCK
Hit criterion: Score.1 (p-Value) < 0.05 AND Score.2 (FDR) < 0.05
Study: Liu X (2020), PMID 32355287

The authors combined chemical screens using 36 DNA-damaging compounds with targeted CRISPR knockout screens focused on 414 DNA repair genes in the mouse CH12F3 lymphoma cell line.

Hits (65):
- Mre11a (MRE11A homolog A, double strand break repair nuclease): p-Value 4.96e-06
- Mtor (mechanistic target of rapamycin kinase): p-Value 4.96e-06
- Fancb (Fanconi anemia, complementation group B): p-Value 4.96e-06
- Ercc1 (excision repair cross-complementing rodent repair deficiency, complementation group 1): p-Value 4.96e-06
- Supt6 (SPT6, histone chaperone and transcription elongation factor): p-Value 1.49e-05
- Helq (helicase, POLQ-like): p-Value 2.48e-05
- Tonsl (tonsoku-like, DNA repair protein): p-Value 3.47e-05
- Ube2t (ubiquitin-conjugating enzyme E2T): p-Value 8.44e-05
- Fancc (Fanconi anemia, complementation group C): p-Value 8.44e-05
- Abraxas1 (BRCA1 A complex subunit): p-Value 8.44e-05
- Fanca (Fanconi anemia, complementation group A): p-Value 8.44e-05
- Nhej1 (non-homologous end joining factor 1): p-Value 8.44e-05
- Lig4 (ligase IV, DNA, ATP-dependent): p-Value 0.000104
- Tfrc (transferrin receptor): p-Value 0.000104
- Fancf (Fanconi anemia, complementation group F): p-Value 0.000124
- Fancl (Fanconi anemia, complementation group L): p-Value 0.000134
- Rtel1 (regulator of telomere elongation helicase 1): p-Value 0.000144
- Rnaseh2a (ribonuclease H2, large subunit): p-Value 0.000144
- Hinfp (histone H4 transcription factor): p-Value 0.000174
- Rfwd3 (ring finger and WD repeat domain 3): p-Value 0.000184
- Dclre1a (DNA cross-link repair 1A): p-Value 0.000233
- Faap100 (Fanconi anemia core complex associated protein 100): p-Value 0.000253
- Fancg (Fanconi anemia, complementation group G): p-Value 0.000253
- Brip1 (BRCA1 interacting protein C-terminal helicase 1): p-Value 0.000263
- Fancd2 (Fanconi anemia, complementation group D2): p-Value 0.000263
- Rpl13a (ribosomal protein L13A): p-Value 0.000283
- Pcna (proliferating cell nuclear antigen): p-Value 0.000303
- Mad2l2 (MAD2 mitotic arrest deficient-like 2): p-Value 0.000402
- Mcm8 (minichromosome maintenance 8 homologous recombination repair factor): p-Value 0.000412
- Ercc4 (excision repair cross-complementing rodent repair deficiency, complementation group 4): p-Value 0.00061
- Pole (polymerase (DNA directed), epsilon): p-Value 0.00065
- Smc3 (structural maintenance of chromosomes 3): p-Value 0.00071
- Mcm9 (minichromosome maintenance 9 homologous recombination repair factor): p-Value 0.00072
- Uimc1 (ubiquitin interaction motif containing 1): p-Value 0.000769
- Pole2 (polymerase (DNA directed), epsilon 2 (p59 subunit)): p-Value 0.000799
- Fan1 (FANCD2/FANCI-associated nuclease 1): p-Value 0.000829
- Slx1b (structure-specific endonuclease subunit SLX1B): p-Value 0.000918
- Msh2 (mutS homolog 2): p-Value 0.00106
- Trrap (transformation/transcription domain-associated protein): p-Value 0.00113
- Recql5 (RecQ protein-like 5): p-Value 0.00126
- Slf1 (SMC5-SMC6 complex localization factor 1): p-Value 0.00129
- Pold1 (polymerase (DNA directed), delta 1, catalytic subunit): p-Value 0.00131
- Babam1 (BRISC and BRCA1 A complex member 1): p-Value 0.00142
- Mus81 (MUS81 structure-specific endonuclease subunit): p-Value 0.00172
- STRA13: p-Value 0.00173
- Smarca5 (SNF2 related chromatin remodeling ATPase 5): p-Value 0.00174
- Fancm (Fanconi anemia, complementation group M): p-Value 0.00191
- Prkdc (protein kinase, DNA activated, catalytic polypeptide): p-Value 0.00193
- Actl6a (actin-like 6A): p-Value 0.00193
- Lars1 (leucyl-tRNA synthetase 1): p-Value 0.0021
- Hmgb1 (high mobility group box 1): p-Value 0.00216
- Rpa1 (replication protein A1): p-Value 0.00219
- Rad52 (RAD52 homolog, DNA repair protein): p-Value 0.0031
- Ticrr (TOPBP1-interacting checkpoint and replication regulator): p-Value 0.00321
- Atr (ataxia telangiectasia and Rad3 related): p-Value 0.00333
- Esco1 (establishment of sister chromatid cohesion N-acetyltransferase 1): p-Value 0.00356
- Fanci (Fanconi anemia, complementation group I): p-Value 0.00381
- Brcc3 (BRCA1/BRCA2-containing complex, subunit 3): p-Value 0.00382
- Mms22l (MMS22-like, DNA repair protein): p-Value 0.00392
- Esco2 (establishment of sister chromatid cohesion N-acetyltransferase 2): p-Value 0.00443
- Polq (polymerase (DNA directed), theta): p-Value 0.00468
- Xrcc3 (X-ray repair complementing 3): p-Value 0.00474
- Cenps (centromere protein S): p-Value 0.00479
- Ruvbl1 (RuvB-like AAA ATPase 1): p-Value 0.00499
- Smc5 (structural maintenance of chromosomes 5): p-Value 0.00532

Cells: CH12F3 (Lymphoma Cell Line)
Setup: Drug Exposure, 12 Days, Treosulfan 2.5 µM
Phenotype: response to chemicals
